# Classical Priming Pathway Genes Changed In Old Vs Young Microglia PMID24162652

Organism: Homo sapiens
Source: Enrichr library HDSigDB Human 2021
Set type: gene signatures collected for Huntington's disease research
Resource: https://www.hdinhd.org/

Genes (16):
BIRC3, CXCL10, CXCL9, GADD45GIP1, IL15, IL18, IL1B, NAIP, NAMPT, NLRP3, PTGS2, PYCARD, RIPK2, TNF, TXNIP, TYMP

Study: PMID:24162652
